BRD-K29950728_-666_MCF7_6.0_h_10.0_um
Homo sapiens, Harmonizome dataset LINCS L1000 CMAP Signatures of Differentially Expressed Genes for Small Molecules

Set type: small molecule perturbation
Association: gene-small molecule associations by differential expression of gene following small molecule perturbation
Measurement: gene expression by L1000 assay

Increased expression (22):
- BTG2 (BTG anti-proliferation factor 2)
- CAV1 (caveolin 1)
- CCNG2 (cyclin G2)
- CD24 (CD24 molecule)
- DDIT4 (DNA damage inducible transcript 4)
- DHCR24 (24-dehydrocholesterol reductase)
- DHCR7 (7-dehydrocholesterol reductase)
- DUSP4 (dual specificity phosphatase 4)
- GPC3 (glypican 3)
- GPX3 (glutathione peroxidase 3)
- HMGCS1 (3-hydroxy-3-methylglutaryl-CoA synthase 1)
- INSIG1 (insulin induced gene 1)
- ME1 (malic enzyme 1)
- MSMO1 (methylsterol monooxygenase 1)
- NFKBIA (NFKB inhibitor alpha)
- NSG1 (neuronal vesicle trafficking associated 1)
- P3H2 (prolyl 3-hydroxylase 2)
- PNOC (prepronociceptin)
- PXDN (peroxidasin)
- SCGB2A2 (secretoglobin family 2A member 2)
- TBC1D9 (TBC1 domain family member 9)
- TNFSF10 (TNF superfamily member 10)

Decreased expression (17):
- TOX3 (TOX high mobility group box family member 3)
- CD44 (CD44 molecule (IN blood group))
- RPS4Y1 (ribosomal protein S4 Y-linked 1)
- SPRY2 (sprouty RTK signaling antagonist 2)
- KDM5D (lysine demethylase 5D)
- ANXA1 (annexin A1)
- 1060P11.3
- DDX3Y (DEAD-box helicase 3 Y-linked)
- RRS1 (regulator of ribosome synthesis 1)
- OLFM4 (olfactomedin 4)
- PRSS23 (serine protease 23)
- LTBP1 (latent transforming growth factor beta binding protein 1)
- TSKU (tsukushi, small leucine rich proteoglycan)
- ENPP2 (ectonucleotide pyrophosphatase/phosphodiesterase 2)
- MMP12 (matrix metallopeptidase 12)
- LYZ (lysozyme)
- SLC27A2 (solute carrier family 27 member 2)
